# Pseudomonas aeruginosa_mouse_cultured airway epithelial cells_GDS3040_microbe:54

Organism: Mus musculus
Source: Enrichr library Microbe Perturbations from GEO
Set type: genes differentially expressed after infection
Resource: http://www.ncbi.nlm.nih.gov/geo/

Up-regulated or higher (265):
1200015M12Rik, 1200016E24RIK, 1500015A07Rik, 2410006H16Rik, C9orf72, 3930401B19Rik, Spmip11, 6720475J19Rik, Depp1, 9530029O12Rik, A130040M12Rik, Lbhd2, Coxfa4l3, Abcc8, Adam28, Adam8, Adm, Adm2, Agrp, Akr1b8, Ankub1, Apobec1, Appl2, Arc, Areg,
Arg1, Arhgdib, Arid5a, Arrdc4, Artn, Asns, Atf3, Atf4, AW112010, B4galt1, B4galt3, Bhlhe40, Bik, Birc3, Btg2, C1s1, C2, C3, Carm1, Ccl20, Ccn1, Ccnl1, Cd177, Cd68, Cd74,
Cd79b, Cdcp1, Cdkn1c, Cdkn2b, Ceacam1, Cebpd, Ch25h, Chac1, Chi3l1, Clca1, Cldn4, Clic4, Csf1, Csf2, Csf3, Csrnp1, Cxcl1, Cxcl15, Cxcl16, Cxcl2, Cxcl3, Cxcl5, Cyba, Cybb, Ddit3,
Ddit4, Dgat2, Dio1, Dnajb1, Dusp1, Dusp4, Dusp5, E430024C06RIK, Eeig2, Egln3, Egr1, Ehd1, Eif4ebp1, Elf3, Ereg, Errfi1, Exoc3l4, Fabp5, Fam110c, Fam20c, Fam3d, Fcamr, Fos, Fosb, Fosl1,
Gadd45a, Gadd45g, Gch1, Gclc, Gdf15, Gfer, Ggt1, Gm14137, Gm15848, GM19586, GM20249, Gm20559, GM3601, Gm4354, Gm7536, GM9817, Gramd1a, Grpel2, Gsdmd, Gk, Has3, Hbegf, Herpud1, Hilpda, Hk2,
Hmox1, Hpn, Hspa1a, Hspa1b, Hunk, Icam1, Icosl, Ier3, Ifngr2, Ifrd1, Ikbke, Insig1, Isg20, Itln1, Itpr3, Jun, Junb, Klf4, Lcn2, Lif, LOC100504128, LOC100505088, Ltb, Ly6i, Mab21l3,
Maff, Mafg, Mafk, Mgat4b, Micall2, Mthfd2, Muc16, Muc2, Muc4, Mvd, Nadk, Ndrg1, Neat1, Nectin2, Nfe2l1, Nfkbia, Nfkbie, Nfkbiz, Noxo1, Nr4a1, Il4i1b, Oaf, Olfm4, Osgin1, Parm1,
Parp8, Pdzk1ip1, Pdzrn3, Per1, Pglyrp1, Phlda1, Pim1, Pim3, Pla1a, Plac8, Plaur, Plet1, Plk2, Plk3, Pmaip1, Ppfia3, Ppp1r15a, Procr, Prss22, Prss30, Psca, Ptgs2, Pthlh, Rab20, Rassf6,
Relb, Rell1, Rhbdf1, Rnd2, Rnd3, S100g, Saa3, Samd9l, Sat1, Sectm1b, Sema4b, Sema4c, Serpina3g, Serpina9, Serpine1, Sftpa1, Sftpd, Siah2, Slc13a2, Slc25a14, Slc2a1, Slc34a2, Slc39a1, Slc3a2, Slc5a8,
Slc7a11, Slc7a5, Slco1a5, Slpi, Smox, Snx22, Sprr1a, Sprr2a1, Sprr2d, Sprr2f, Sqstm1, St3gal1, St8sia6, Stc2, Tgif1, Tifa, Tjp3, Tlcd3a, Tlr2, Tmem171, Tmprss13, Tnf, Tnfaip2, Tnfaip3, Tnfsf13,
Tnfsf13os, Trib3, Trim15, Unc93b1, Uox, Upp1, Vcam1, Vegfa, Vnn1, Vnn3, Vps37b, Wfdc18, Zc3h12a, Zfand2a, Zfp36

Down-regulated or lower (335):
Luc7l3, Ackr3, Zbtb11, C030048H21Rik, C1qa, Haus1, Gsta1, Porcn, Serping1, Pbrm1, Mterf4, Slc33a1, Irs1, Hlf, Cyp4f15, Caap1, Zfp362, Cd52, Cyp4b1, Trp53inp1, Tyrobp, Lrrc26, 2410004B18Rik, Cdk1, LOC100047604,
Acsm1, Cc2d2a, Krt15, B3galt2, Fam53c, Irx3, Sp3, Rb1cc1, Acin1, Cnep1r1, Grhl1, Cckar, Rida, Ano1, Cavin2, H2ac23, Chmp1b, Echdc1, Msrb2, Kitl, Fbxo8, Dzank1, Upk3bl, Slc16a7, Etfbkmt,
Ddx6, Mtmr6, Csad, Zfp474, Slc35e3, Atp6v1c2, Slitrk6, Poc1a, Elapor1, Dnajc12, Hmgn5, Tspyl4, Ntf5, Ube2c, Dnah5, Akr1c14, Tgtp1, Abhd3, Slc36a4, Hmgn2-ps1, Wwc2, Prkaa1, Mat2b, Lratd1, Slc12a2,
Zfp871, Fubp3, Tfb2m, Lrrc58, Cldn10, Efemp1, Slc36a1, Arhgef26, Pih1d2, Tspan12, Trim2, Rad21, Pik3r1, Net1, Asb13, Adsl, Rtf1, Slc7a7, Pdcd4, Syncrip, Csgalnact2, Cldn8, Slc5a3, Kctd12, Alox15,
Pygb, Fam151b, Gsta2, Antxr2, Fam76b, Gabrp, Wdr82, Six1, Ift70b, Ube2e1, Adh1, Cep120, Fam229b, Rptoros, Zfp7, Pum1, Tyro3, Iqub, Mtmr12, Scn3b, Retnla, A430108G06Rik, Plce1, Rpa3, Arhgap11a,
Sirt1, Dbt, Ect2, Lrrc74b, Ampd3, Hacd1, Fgf1, Pbk, Myb, Gna14, Pxmp2, Nipa1, Zfp267, Gpr155, Sumf1, Perp, Lsm5, Nipa2, Zfp326, Pradc1, Cby1, BC022687, Dcaf17, Spp1, Sulf1,
Prr18, Fahd1, 1810019D21Rik, Sox2, Csrnp2, Lrif1, Rnf170, Tst, Mki67, Gpd1l, Hes6, B230337E12Rik, Cyp3a13, Pxylp1, Ptgr1, Sox21, AW046287, Nipsnap3b, Hnrnpm, Melk, Zfp626, Cdc20, Dbr1, Rhpn2, Zfc3h1,
Ube2q2, Tmem64, Fbxo25, Acaa1b, Cracdl, Atp6v1b1, Dusp14, Kif26b, Ildr1, Bpnt2, Nudt19, Taf9-ps, Akap11, D630039A03Rik, Zfp637, Mettl18, Irx5, Tmem14a, Hexim1, Rbl2, Chad, Gtf3a, Cyp2a5, Il13ra1, Sesn3,
Stk26, Samtor, Lrp11, Ireb2, Thap12, Tmt1a2, Ncbp2, Ccnb2, Aox3, Cd36, Zfp65, Pcmtd2, Ift70a1, Nanp, Atp13a5, Tex10, Uprt, Birc5, Osbpl5, 4921509J17Rik, Trappc2b, Dpy19l4, Sos2, 9930012K11Rik, Ino80c,
Id4, Cntln, Cmtm6, Cyp4a12a, Epc2, Sec23a, Dapl1, Casp12, Defb1, Dsel, Ajuba, Kcnmb2, 9230114K14Rik, Fbxo11, Rnf6, Pmp22, 2010315B03Rik, Hmgb1l, Scgb3a2, Hycc1, Nlk, Gal3st1, Tex30, Rarb, Ndufaf1,
Gm16136, Idh1, Ccdc32, Tm4sf1, Pgap4, Fbxo17, Rassf9, Ctss, Ociad2, Dnah7a, Akr1c18, Exph5, 2610002J23Rik, Tmt1a3, Nudt12, Cdo1, 1600012H06Rik, Clic3, Card10, Slc16a12, Ppip5k2, Crip1, Clip4, Ets1, Ppp1r14c,
Tmem18, Plch1, 9130015G15Rik, Sgk1, Dnase2a, Timp4, Irgm1, Dmbt1, Rbmxl1, Mis18a, Mad2l1, Fastkd5, Prpf18, Ank, Ntn4, Pkp4, Fam171a1, Dmrt2, Cwh43, Ngly1, Tmt1a, Hnrnpu, Slco4c1, Fpgt, Klhl42,
Krt4, Cat, Prps1l3, Ppl, E2f7, Efr3a, Bpifb1, Il18, Zfp960, Plscr2, Lgr6, AW146154, Bcam, Cirbp, Srsf10, Higd1c, Hsdl1, Ube2d1, Kcnj13, Adcy2, Fbxo33, Plk4, Scgb1a1, Osr1, Mcm4,
Ttc8, Adh7, Zbtb45, Spmip3, Usp46, Csrp2, Otx1, Casp8ap2, Tmem237, Slc72a1

Study: GDS3040
